Gene list: Genes Down-Regulated In Genes Changed In Vehicle Treated Vs Untreated Friedreich Ataxia Carrier Blood Cells GSE30933
Species: Mus musculus
Database: Enrichr library HDSigDB Mouse 2021
Study: GSE30933
Set type: gene signatures collected for Huntington's disease research
Resource: https://www.hdinhd.org/

Genes (16):
- Map4 (microtubule-associated protein 4)
- Adnp (activity-dependent neuroprotective protein)
- Itpr1 (inositol 1,4,5-trisphosphate receptor 1)
- Mapk1 (mitogen-activated protein kinase 1)
- Il36rn (interleukin 36 receptor antagonist)
- Rapgef1 (Rap guanine nucleotide exchange factor (GEF) 1)
- Wdfy3 (WD repeat and FYVE domain containing 3)
- Ino80d (INO80 complex subunit D)
- Lypla1 (lysophospholipase 1)
- Rps6ka3 (ribosomal protein S6 kinase A3)
- Ppdpf (pancreatic progenitor cell differentiation and proliferation factor)
- Spin1 (spindlin 1)
- Dcun1d1 (defective in cullin neddylation 1 domain containing 1)
- Bpnt1 (3'(2'), 5'-bisphosphate nucleotidase 1)
- Slc25a40 (solute carrier family 25, member 40)
- Pcgf6 (polycomb group ring finger 6)
